Organism: Homo sapiens
Source: Harmonizome dataset LINCS L1000 CMAP Signatures of Differentially Expressed Genes for Small Molecules
Set type: small molecule perturbation
Association: gene-small molecule associations by differential expression of gene following small molecule perturbation
Measurement: gene expression by L1000 assay

Increased expression (74):
- 1060P11.3
- AARS1 (alanyl-tRNA synthetase 1)
- ACOT7 (acyl-CoA thioesterase 7)
- APBB2 (amyloid beta precursor protein binding family B member 2)
- ARG2 (arginase 2)
- ARMCX3 (armadillo repeat containing X-linked 3)
- ASNS (asparagine synthetase (glutamine-hydrolyzing))
- AZGP1 (alpha-2-glycoprotein 1, zinc-binding)
- BAG3 (BAG cochaperone 3)
- CBS (cystathionine beta-synthase)
- CDKN1A (cyclin dependent kinase inhibitor 1A)
- CEMIP (cell migration inducing hyaluronidase 1)
- COL3A1 (collagen type III alpha 1 chain)
- COX7A1 (cytochrome c oxidase subunit 7A1)
- CRABP2 (cellular retinoic acid binding protein 2)
- CRYAB (crystallin alpha B)
- CTH (cystathionine gamma-lyase)
- CXCL2 (C-X-C motif chemokine ligand 2)
- CYB5R1 (cytochrome b5 reductase 1)
- DDIT3 (DNA damage inducible transcript 3)
- DDIT4 (DNA damage inducible transcript 4)
- DNAJB1 (DnaJ heat shock protein family (Hsp40) member B1)
- EPRS1 (glutamyl-prolyl-tRNA synthetase 1)
- GADD45A (growth arrest and DNA damage inducible alpha)
- GADD45B (growth arrest and DNA damage inducible beta)
- GARS1 (glycyl-tRNA synthetase 1)
- GPM6B (glycoprotein M6B)
- GRB10 (growth factor receptor bound protein 10)
- HMOX1 (heme oxygenase 1)
- HSPA1A (heat shock protein family A (Hsp70) member 1A)
- HSPA6 (heat shock protein family A (Hsp70) member 6)
- HSPH1 (heat shock protein family H (Hsp110) member 1)
- IARS1 (isoleucyl-tRNA synthetase 1)
- IFRD1 (interferon related developmental regulator 1)
- IGF2R (insulin like growth factor 2 receptor)
- IGL (immunoglobulin lambda locus)
- INHBE (inhibin subunit beta E)
- ISLR (immunoglobulin superfamily containing leucine rich repeat)
- JMJD6 (jumonji domain containing 6, arginine demethylase and lysine hydroxylase)
- LY96 (lymphocyte antigen 96)
- MAPT (microtubule associated protein tau)
- MARS1 (methionyl-tRNA synthetase 1)
- MLLT11 (MLLT11 transcription factor 7 cofactor)
- MME (membrane metalloendopeptidase)
- NFE2L1 (NFE2 like bZIP transcription factor 1)
- NIBAN1 (niban apoptosis regulator 1)
- NUPR1 (nuclear protein 1, transcriptional regulator)
- P4HB (prolyl 4-hydroxylase subunit beta)
- PCK2 (phosphoenolpyruvate carboxykinase 2, mitochondrial)
- PFN2 (profilin 2)
- PHGDH (phosphoglycerate dehydrogenase)
- PIR (pirin)
- PMAIP1 (phorbol-12-myristate-13-acetate-induced protein 1)
- PPP1R15A (protein phosphatase 1 regulatory subunit 15A)
- PSAT1 (phosphoserine aminotransferase 1)
- RCAN1 (regulator of calcineurin 1)
- RGCC (regulator of cell cycle)
- RPS6KA2 (ribosomal protein S6 kinase A2)
- SARS1 (seryl-tRNA synthetase 1)
- SCGB1D2 (secretoglobin family 1D member 2)
- SCGB2A1 (secretoglobin family 2A member 1)
- SCGB2A2 (secretoglobin family 2A member 2)
- SCPEP1 (serine carboxypeptidase 1)
- SERPINH1 (serpin family H member 1)
- SESN1 (sestrin 1)
- SLC1A4 (solute carrier family 1 member 4)
- SLC39A6 (solute carrier family 39 member 6)
- SLC7A11 (solute carrier family 7 member 11)
- STC2 (stanniocalcin 2)
- STEAP1 (STEAP family member 1)
- TRIB3 (tribbles pseudokinase 3)
- TSC22D3 (TSC22 domain family member 3)
- TUSC3 (tumor suppressor candidate 3)
- XBP1 (X-box binding protein 1)

Decreased expression (41):
ABCC3, ACD, ALDH3A1, AMD1, AREG, BAMBI, BASP1, CCL2, CCND1, CCNF, CP, ENC1, EXOSC4, FHL1, GPX3, HMGCS1, HOPX, ID1, ID2, IGF2BP3, IGFBP3, IRS2, KRT7, KRT8, LMO3,
MEIS1, MSLN, NFIB, NR2F6, PNMA2, PPARG, RFC5, SLC39A8, TGM2, TIMM9, TM2D3, TM4SF1, TNFAIP2, UPK1B, VCAN, WEE1

Gene set: BRD-K61033289_15-Deoxy-?12,14-prostaglandin J2_A549_6.0_h_10.0_um
